Cell-essential genes in HuP-T3
Homo sapiens, BioGRID ORCS

Genes with a Scaled Bayesian Factor (BF) greater than 0 were identified as fitness genes (hits) for this cell line in this CRISPR screen. The modified BAGEL analysis computed gene-level BFs by the sgRNAs by averaging them instead of summing them. A 5% FDR threshold was used.

Cells: HuP-T3 (Cancer Cell Line)
Setup: Timecourse, 14 Days
Phenotype: cell proliferation
Library: Human CRISPR Library v.1.1 (CRISPRn, knockout, Cas9)
Format: Pool, negative selection
Genes scored: 17995
Analysis: BAGEL
Hit criterion: Score.1 (Bayes Factor) > 0.0
Study: Behan FM (2019), PMID 30971826

Hits (1238):
RPL5, RPL37A, RPL34, RPL32, RPL31, RPL26, RPL23, RPL21, RPL15, RPL13, RPA3, RPA1, RGPD6, RBM39, RAN, PUF60, PSMB6, PSMB4, PSMB3, PSMA6, PSMA2, PRPF38A, PRPF19, PPIL2, POLR3A,
POLR2K, POLR2F, POLR2B, POLR2A, PHF5A, PFDN6, PCNA, NPIPA5, SNU13, MED6, LSM3, LSM2, LRR1, KIF11, IGBP1, HNRNPK, HMGCS1, H2BC21, H2BC9, H2BC7, FAM86B1, DTL, DHDDS, CSE1L, CDK1,
CDC7, CDC27, BCL2L2-PABPN1, BANF1, ABCE1, USP39, UBL5, UBE2I, POLR1F, THOC2, SRSF7, SRSF3, SNRPG, SNRPF, SNRPE, SNRPD3, SNRPA1, SMU1, SF3B5, SF3B3, SF3B6, SARS1, RPS8, RPS29, RPS28,
RPS23, RPS20, RPS19, RPS15, RPS14, RPS12, RPL8, RPL7, PHB2, POLR2H, RPL11, AARS1, ORC6, RANGAP1, RPL19, PLK1, SF3B4, TOP2A, SNRPD1, POLD1, PSMD11, GPN2, PSMB1, POLR2E, MED11,
AURKB, MAK16, MAD2L1, RPS21, CKAP5, PPWD1, SRP54, BCAS2, GTPBP4, RPL3, MED20, CDT1, HSPA9, CRNKL1, MAGOH, DBR1, NUTF2, ALYREF, CTDP1, POLR2C, TCP1, PRPF31, RRM1, CLP1, ERH,
CHMP2A, VCP, EIF3D, PSMA7, EEF2, RBX1, PSMD12, EIF4A3, ACTR10, RTF2, PPIL4, CCT3, RPS3, NARS1, UBA52, CDC5L, OGT, MED31, CCT4, ISCU, POLR3F, EIF3B, SPC25, RPL27A, PSMA3,
NCBP1, RUVBL2, LSM7, EXOSC3, NIFK, MTBP, THOC5, PHB1, MAT2A, SKP1, UFD1, HNRNPL, NEDD1, RPL10A, VPS28, RBMX, KANSL2, ANAPC10, RPL18A, POLR3B, PSMB2, PPP1R10, ATP6V1B2, ESPL1, TSG101,
PSMA5, SPC24, DDX56, CHEK1, SRBD1, KAT8, COPB2, RPS15A, RPL7A, CIAO3, ALDOA, CPSF3, CCT6A, TICRR, POLA2, PMF1, ANAPC1, PSMC4, XPO1, NEDD8, RBM14, NAA50, GTF2B, EIF3A, CDC23,
INTS9, KIN, TIMM23, RSL1D1, VPS25, RPLP1, SRSF2, LSM5, EIF3F, RPS11, RPL7L1, MCM7, RPL12, YJU2, SNRNP25, UXT, GINS1, MDN1, PRPF8, RPSA, DARS1, SEC61G, NUP155, TRAPPC3, RPAP1,
WDR33, INTS11, TSR2, RPL17, MED28, ARL2, SNRPB, ARIH1, PSMD6, NCBP2, PPAN, SART3, RRN3, CDC45, CDC20, ATP6V1A, RPS18, RPS7, GSPT1, SYMPK, RPL36, SF1, FAU, NAPA, MCM3AP,
TONSL, FDX2, H2BC4, U2AF1, PCID2, TANGO6, TFIP11, LTO1, ARCN1, COPS5, MED4, GTF2E2, IPO13, RBBP6, KIF23, COPB1, POLR2L, TRAPPC8, CDK11A, NSF, SUPT6H, BYSL, NPLOC4, CENPW, CDC123,
ZWINT, SDE2, LYRM4, H2BC3, DHX15, PAFAH1B1, U2AF2, NUP133, EIF3M, EXOSC2, DDX21, XAB2, GPN1, ZNF207, SNAPC1, NOP58, PSMB5, FBXO5, SLU7, MED30, RPA2, POLR2D, IPO11, CDC16, PRPF38B,
XRCC6, SKAP2, PSMB7, TRAPPC1, PSMD3, RPL30, SNRPD2, SAP30BP, PRELID3B, DNAJC9, TARS1, YARS1, POLR2G, NSA2, ATP2A2, NUDT21, AKIRIN2, SACM1L, MFAP1, PPP2CA, MED22, CDC37, SEC61A1, TNPO3, SUPT5H,
WDR70, PSMC3, UBTF, BUD31, TBCB, RPL38, RSL24D1, DYNLRB1, BUB3, ANKLE2, WDR82, COPS6, KPNB1, RBM22, RPS5, LSM4, RPL24, TMED10, SNW1, CTCF, PRELID1, SEC13, RPS16, LARS1, CDK9,
SNRNP70, TOPBP1, UBE2M, HAUS3, RAD51, EXOSC6, COPS2, ATR, SMC1A, TTC27, SBDS, RPL13A, BIRC5, YKT6, AHCTF1, RPS6, XRCC5, PSMD14, POLR2I, DHX8, EFTUD2, HAUS7, COPA, SF3A3, NOP16,
RRS1, WDR77, PLGLB2, CCT2, SNAPC4, RPL14, TXNL4A, RPS9, SNUPN, PRIM1, NIP7, LRRC37A3, VMP1, NPAT, DAD1, PCBP1, EIF6, ATP6V1E1, URI1, USPL1, KNL1, ATP6V1H, SLC7A6OS, SNRNP200, EIF3I,
CHAF1A, NUP85, NUF2, BRF2, TUBGCP3, SSRP1, ZBTB35, TUBGCP4, NUS1, NOL7, RPF2, RBBP8, CCNK, NUP93, CNOT3, PAK1IP1, HEATR1, SNAPC3, SPCS3, PPP1R11, GNL2, TBP, DDB1, GTF2A2, SNRNP27,
RAE1, COPZ1, EXOSC9, TAF6, PRMT5, PREB, RBBP4, DHX16, MCM6, RACK1, GNL3, EIF2B4, DDX18, PSMC6, KIF18A, POLR1H, RPL6, TTC1, WDR43, GGPS1, TUT1, ECD, NUP43, CFAP298, QARS1,
NOP56, MCRS1, RBM17, TOP1, ANAPC2, RPL18, NUCLEOLIN, AQR, HAUS1, BMS1, SEM1, TARDBP, PGAM4, UTP6, CPSF2, RPL27, CEBPZ, RPL35, SDAD1, TPR, CARS1, CCT7, TUBA1B, SF3A1, LUC7L3,
RUVBL1, RFC5, DYNC1I2, SMC6, PMF1-BGLAP, CFLAR, TRMT112, RPLP2, PTMA, POLD3, RPS13, DUT, POMP, THOC3, WDR74, UBA1, DDX10, TAF12, UTP20, ISG20L2, UPF2, SYF2, NAT10, GNL3L, HNRNPH1,
MARS1, H2BC15, RPP38, SGO1, ELL, U2SURP, CLNS1A, IMP3, DONSON, FBL, TPX2, PDRG1, PPP1R8, DCTN3, PRPF40A, NUP205, ICE1, ADAR, DHX9, MMS22L, CSTF3, CDC73, SON, HMGN5, NVL,
TOP3A, PLRG1, PKMYT1, LTV1, COPS8, SCFD1, KRR1, RPL4, SRSF1, BRIX1, CCT5, LAS1L, PSMD7, PSMD2, NRF1, RAD21, PFDN2, NUP160, SNF8, TUBA1C, UTP15, STX5, HMGCR, PSMD13, RACGAP1,
TBC1D3F, NSL1, EXOSC7, NUP98, RRM2, RFC2, SF3A2, YRDC, NCAPH2, BCCIP, TRAPPC2, MTREX, GPS1, RNPS1, ATP6V1G1, DDX5, CLASRP, PES1, EIF5B, PSMC1, PSMG3, ATP6V1F, H2BC18, EIF3E, DDOST,
SCD, PLK4, METTL16, ZNF830, SMNDC1, TRNT1, GTF2F2, TBCD, NUP214, GTF3A, THOC7, LCE2A, SMG1, PPIAL4G, NRBP1, SMC5, NLE1, RABGGTB, UTP11, SRP19, MCM5, RRP15, RIOK2, MCM2, CDK7,
NPM1, CCT8, RPP14, LCE1E, ATP6V0D1, SAMM50, TUBGCP2, SSU72, DHFR, EPRS1, SKA1, WDR12, CCNA2, SMC3, MEPCE, CTR9, ERCC3, DDX20, RCL1, HCFC1, RFC4, PSMD1, EIF2S3, PSMA1, POLE2,
KRTAP5-6, ATP6V1D, H3C13, NOL9, SS18L2, MYBBP1A, ATXN10, RRP7A, POLR2M, SUPT4H1, RNGTT, MASTL, ALG11, PSMA4, CWC22, ALG1L1P, UBR4, TAF13, PRPF3, CIAPIN1, TSLIG1, GMNN, RINT1, AKR1B15, PPP4C,
DYNC1H1, FSAF1, MED21, RNF113A, PCYT1A, GBF1, NOP53, ZPR1, EIF2S1, H2BC13, TIMM13, SLC9B1, H2BC11, INTS7, MPHOSPH10, ACTL6A, FTH1, H3-4, INCENP, AAMP, PDCD7, BNIP1, C2orf76, STX18, DENR,
DDX47, RPS10, ABCB7, MCM10, CENPM, WDR83, ETF1, YEATS4, ANAPC4, ARMC7, NUP50, GINS2, RPLP0, RRP9, PHAX, BUD23, RPAP2, DDX23, HAUS5, SOD1, CDC40, DDX52, SNAPC2, MZT1, DCTN4,
UPF1, DSN1, KRTAP4-11, EIF3G, ATP6V0C, ESS2, TAF1B, PWP2, RCC1, EIF4A1, NOP14, USP5, DHX38, ELOB, TAF1, RBM42, POLR3K, POP5, ISY1-RAB43, POLD2, DCTN2, COX7B, NAA38, GPKOW, LSG1,
YBX1, DDX54, IFITM3, UBB, ENY2, DIMT1, POLR3E, PRMT1, RHOQ, CCNC, FNTA, NKAP, TRAPPC11, NUBP1, NFYC, HAUS4, RMP64, RPL35A, POP4, TCEAL7, POLR1B, PELP1, NRDE2, DCTN5, IL18,
TIPIN, ZNHIT2, DPH3, NXF1, FAM32A, EIF2B3, PDCD11, INTS4, TPT1, PRKRA, TCERG1, EIF2S2, SFPQ, GOSR2, ZNF335, HNRNPC, KRTAP5-1, DHFR2, SRRT, DKC1, NSMCE4A, DDX41, BRF1, EXOSC4, RARS1,
HINFP, KARS1, EIF2B5, TXNL4B, INTS5, INTS8, H2BC6, KRTAP5-10, PSMD4, CKS2, GTF2E1, ESF1, RFC3, WDR3, CUL3, CHAF1B, PSMG4, GRWD1, ANGPTL3, TUBB, RPS24, SNAP23, NOL10, RNPC3, MED18,
EXOSC5, PPP1CB, PTTG1, POLA1, PMPCA, TUBGCP6, ZNF83, TIPARP, VIRMA, METTL14, PTPN11, MCM3, SMG5, RPL28, DDX51, KANSL3, SART1, MMAB, YWHAE, VARS1, EFR3A, EXOC3, CCNH, ABT1, PAM16,
NOL6, LYRM2, CCDC152, YJU2B, PWP1, EFL1, BOP1, SMC2, CPSF6, NOL12, TMEM258, TINF2, CHMP6, PRPF18, CHERP, TGS1, SPOUT1, NFS1, EIF5AL1, WARS1, NUDC, YAE1, AURKA, FBXW11, PRPF6,
MED27, PPP1R2, GINS4, ADSS2, EIF3CL, TOMM40, SUPT16H, WDR25, TTK, USP37, RBMX2, CDC42, DHX35, NUP62, CCDC12, WWTR1, INTS1, SMARCA5, MCM4, C18orf32, CPSF4, GGTLC2, MT1E, MAX, EIF3C,
CENPC, TOR1AIP2, NMD3, DDX59, NAA20, NUP153, EIF2B2, CACTIN, SPDL1, SKIC8, COPS4, BMI1, RPS27A, ABCF1, RPAP3, EXOSC8, HAUS2, ORC1, ZCCHC9, PNISR, INTS6, INTS3, EIF5, CFAP20, NUP107,
SNRNP35, NUDT4, LSM6, GRPEL1, ALG2, CHMP3, ZNF69, LONP1, H3C14, RBBP5, BACC1, GUK1, PGD, PCBP2, SNRPB2, CCDC86, HARS1, AGAP6, IK, SUCLA2, TLK2, TEX10, NUP58, BANP, NDUFB9,
RPL22, PPID, CRCP, UBE2N, BUD13, SUMO2, DUXA, BUB1B, ZNF407, UBE2L3, TRMT11, GPATCH1, PLEKHM1, LDHA, GNAQ, NGDN, DNAJC17, MICOS10, CDCA8, CYB5R4, CENPN, EIF4G1, CDCA5, GARS1, CWF19L2,
LIN52, PABPN1, CENPK, CCDC174, XRN2, ZC3H8, RTF1, EIF1AD, UBIAD1, NAPG, SRSF11, POLR3H, MYC, PRDX3, E4F1, DNAJA1, PISD, SSX1, TUBG1, FARSA, SRPRA, MED17, ST3GAL1, CNOT1, CALM2,
NFYA, VDAC1, ELAC2, C19orf53, PGGT1B, TAF10, ZNG1C, HAUS6, IFT81, ANAPC11, DTYMK, RAD51C, MED10, VRK1, IMP4, FRA10AC1, SENP6, UTP14A, MBTPS2, TIMM44, ZNF836, ZC3H11A, RPS2, THOC1, TOMM22,
SF3B2, ZNG1A, UBL3, RPF1, ARF4, UBE2D3, RBM8A, ATL2, RIOK1, UTP18, ASH2L, NOM1, SHLD2, STATH, KRTAP5-11, KRTAP9-2, WDR18, NSMCE2, CSTF1, CCDC90B, PPP2R1A, RIC1, H2BC8, RTRAF, ACOX1,
RAD1, POLR3C, RMP24, CNOT7, ZFC3H1, NFYB, SBNO1, GPN3, TIMELESS, PRP4K, WFDC13, RIGI, MBTPS1, UBAP1, PABPC1, TAF1D, RPS19BP1, H2AC14, PSMG2, HTATSF1, CAST, FAR2, SRRM1, ACTR2, ENTPD5,
USP18, GOLGA6A, SLC25A26, SUDS3, RBM25, SRCAP, EIF3J, TAF1A, CCAR1, EBNA1BP2, UTP4, RAB6A, IKBKG, ZNF705D, HNRNPA2B1, VPS4B, HEPN1, TERF1, YPEL5, KANSL1, SRP9, GMPPB, HSP90B1, DDX27, RPS4X,
NCAPD3, RPL36A, CDS2, CEP192, SAP18, CCND1, GTF2A1, RPN1, ANAPC5, ZNF285, LCE5A, PDCD2, VPS37A, TUBGCP5, UBE2H, DGCR8, KRAS, TDG, GMPS, ZNF567, RAD17, CEPT1, TMSB4Y, P2RY10, XKR9,
BOLA3, PRC1, SLC35B1, PRAMEF5, SDHC, TMA16, SLBP, CCDC62, ZNF714, LCE1F, ORC5, WDR75, ACSL4, KRTAP4-2, TRIM49D1, SNRPC, CD86, ATP6AP2, FKBP3, MAP3K7, CMPK1, GEMIN5, RMI1, CIAO2B, NCAPG,
DHX36, DSCR4, KCMF1, CD3D, RBM18, RBMXL1, MRPL42, PAIP1, LCE2D, ERGIC2, EXOC2, ZMAT2, FOSL1, CDCA3, NDUFAB1, GABPA, HSPA5, PCDH11X, GCNT3, ORC4, ADAM2, ALG10B, ARPC3, FCF1, FIP1L1,
UBE2S, SPRTN, SEH1L, GTF3C1, SIN3A, POLR1A, HDAC3, CAND1, EAPP, GINS3, TAF1C, LRRC28, NAA10, PTPN20, FAM149B1, WFDC9, CINP, CRIPT, ZC3H13, UTP25, WDHD1, C14orf39, NOC2L, DCTN6, DNAAF10,
CYP2C18, CRCT1, CCDC59, THOC6, PPP1CA, CSHL1, TSEN2, ZNF410, DHX40, PYROXD1, PPP1R12A, AKR1D1, IPMK, MRTO4, DDX24, WNK1, TMPRSS11F, AP1S2, SYS1, STRAP, COPE, NOP10, CENPU, FAM3B, INTS12,
PPP3R1, DMAP1, SASS6, MED9, TRRAP, NCAPH, NCAPG2, TRAPPC5, RBM10, ATP5MF, TBL1XR1, TOMM20, DHPS, H2AC12, KIFBP, TTC19, H2AC16, MED7, RFPL4A, EEF1A1, PPP4R1, ZBTB11, WFDC11, TADA2A, EAF1,
PDS5A, ZNF763, EGR2, POLR1C, CHTOP, NDC80, H2AC15, TXN, HAUS8, SNAPC5, PCDHA8, RAMAC, ELP2
